aceclofenac-7269
Homo sapiens, Harmonizome dataset CMAP Signatures of Differentially Expressed Genes for Small Molecules

Set type: small molecule perturbation
Association: gene-small molecule associations by differential expression of gene following small molecule perturbation
Measurement: gene expression by microarray

Increased expression (97):
- AAK1 (AP2 associated kinase 1)
- ACACA (acetyl-CoA carboxylase alpha)
- AK1 (adenylate kinase 1)
- AKAP9 (A-kinase anchoring protein 9)
- ALDH3B1 (aldehyde dehydrogenase 3 family member B1)
- AP3S2 (adaptor related protein complex 3 subunit sigma 2)
- APC (APC regulator of Wnt signaling pathway)
- AVL9 (AVL9 cell migration associated)
- BBS7 (Bardet-Biedl syndrome 7)
- BICRA (BRD4 interacting chromatin remodeling complex associated protein)
- BMP1 (bone morphogenetic protein 1)
- BRWD1 (bromodomain and WD repeat domain containing 1)
- C9orf40 (chromosome 9 open reading frame 40)
- CCL21 (C-C motif chemokine ligand 21)
- CCL23 (C-C motif chemokine ligand 23)
- CCL27 (C-C motif chemokine ligand 27)
- CDC14A (cell division cycle 14A)
- CEMIP2 (cell migration inducing hyaluronidase 2)
- COL3A1 (collagen type III alpha 1 chain)
- CSNK1G2 (casein kinase 1 gamma 2)
- CSTF2T (cleavage stimulation factor subunit 2 tau variant)
- CTNND2 (catenin delta 2)
- DNAJC28 (DnaJ heat shock protein family (Hsp40) member C28)
- DOCK5 (dedicator of cytokinesis 5)
- DRC4 (dynein regulatory complex subunit 4)
- DRD2 (dopamine receptor D2)
- ELOVL4 (ELOVL fatty acid elongase 4)
- EML3 (EMAP like 3)
- ENTPD1 (ectonucleoside triphosphate diphosphohydrolase 1)
- EPN3 (epsin 3)
- FKBP8 (FKBP prolyl isomerase 8)
- FRMPD1 (FERM and PDZ domain containing 1)
- FZD7 (frizzled class receptor 7)
- GATA2 (GATA binding protein 2)
- GPR137 (G protein-coupled receptor 137)
- GSN (gelsolin)
- GUCY1B2 (guanylate cyclase 1 soluble subunit beta 2 (pseudogene))
- HPGD (15-hydroxyprostaglandin dehydrogenase)
- IFIH1 (interferon induced with helicase C domain 1)
- IKBKB (inhibitor of nuclear factor kappa B kinase subunit beta)
- IL17RA (interleukin 17 receptor A)
- KLK13 (kallikrein related peptidase 13)
- KRT19P2 (keratin 19 pseudogene 2)
- L1CAM (L1 cell adhesion molecule)
- LOC390998
- LRRC41 (leucine rich repeat containing 41)
- LY96 (lymphocyte antigen 96)
- MAPK8IP3 (mitogen-activated protein kinase 8 interacting protein 3)
- MARK4 (microtubule affinity regulating kinase 4)
- MPZL1 (myelin protein zero like 1)
- MSL3 (MSL complex subunit 3)
- MYH15 (myosin heavy chain 15)
- NCOR2 (nuclear receptor corepressor 2)
- NOL12 (nucleolar protein 12)
- NR4A2 (nuclear receptor subfamily 4 group A member 2)
- NUP214 (nucleoporin 214)
- PARVA (parvin alpha)
- PBXIP1 (PBX homeobox interacting protein 1)
- PDE12 (phosphodiesterase 12)
- PICK1 (protein interacting with PRKCA 1)
- PIP5K1A (phosphatidylinositol-4-phosphate 5-kinase type 1 alpha)
- PKD1 (polycystin 1, transient receptor potential channel interacting)
- PLEKHO1 (pleckstrin homology domain containing O1)
- PLXNA1 (plexin A1)
- PPP4R3A (protein phosphatase 4 regulatory subunit 3A)
- PRDM2 (PR/SET domain 2)
- RAPGEF2 (Rap guanine nucleotide exchange factor 2)
- RGS10 (regulator of G protein signaling 10)
- RHEB (Ras homolog, mTORC1 binding)
- RNF19B (ring finger protein 19B)
- SCAND2P (SCAN domain containing 2 pseudogene)
- SERTAD3 (SERTA domain containing 3)
- SLC30A5 (solute carrier family 30 member 5)
- SLC38A7 (solute carrier family 38 member 7)
- SLC39A8 (solute carrier family 39 member 8)
- SLC4A4 (solute carrier family 4 member 4)
- SLC7A8 (solute carrier family 7 member 8)
- SMARCD3 (SWI/SNF related BAF chromatin remodeling complex subunit D3)
- SMG7 (SMG7 nonsense mediated mRNA decay factor)
- SOX13 (SRY-box transcription factor 13)
- SPIDR (scaffold protein involved in DNA repair)
- ST3GAL4 (ST3 beta-galactoside alpha-2,3-sialyltransferase 4)
- TAF9B (TATA-box binding protein associated factor 9b)
- TBX10 (T-box transcription factor 10)
- THOC5 (THO complex subunit 5)
- TMEM231 (transmembrane protein 231)
- TNFAIP2 (TNF alpha induced protein 2)
- TRAFD1 (TRAF-type zinc finger domain containing 1)
- TRIM23 (tripartite motif containing 23)
- TSPAN2 (tetraspanin 2)
- UBXN1 (UBX domain protein 1)
- VPS13D (vacuolar protein sorting 13 homolog D)
- VPS33A (VPS33A core subunit of CORVET and HOPS complexes)
- ZBTB1 (zinc finger and BTB domain containing 1)
- ZNF224 (zinc finger protein 224)
- ZNF442 (zinc finger protein 442)
- ZNF768 (zinc finger protein 768)

Decreased expression (99):
ABHD8, AFAP1, ALDH3A1, AMPD2, ANKFY1, ARHGAP45, ASB7, BCAS4, C1orf115, C8ORF60, CADPS2, CARD8, CCDC88C, CEMIP, CENPT, CEP131, CHCHD7, CLASP1, COG4, COQ6, CRIP1, CTAGE9, CTNNBL1, CXCL6, DCLRE1A,
DHRS11, DNAJC3, DNMT3B, DSE, DYRK3, EN1, ERN2, ETV4, FAM174C, FBXL14, FBXL4, FBXL6, FCGRT, FDXR, FXN, GATB, GLCE, GRPR, HOXB13, IL4R, IL7R, KIAA0753, KIF20B, KPTN, KRI1,
LRRC42, LZTR1, MAP1S, MCRS1, MUC3B, MYLK, NBEAL2, NINJ1, NLK, NUP42, ODF2, OLFML2A, OSTF1, P2RX4, PAQR3, PC, PES1, PGCKA1, PIN1, PTGES2, RBCK1, RBM42, RESF1, REV1, RGL1,
RHBDF2, SLC29A3, SLC2A8, SLC35H1, SLC38A12, SMARCAL1, SMYD5, SNX17, ST6GALNAC2, STARD13, TAF13, TM7SF2, TMEM209, TRABD, UBTD1, XPNPEP3, YIPF1, ZBTB48, ZNF124, ZNF230, ZNF273, ZNF33B, ZNF629, ZNF816
